Organism: Homo sapiens
Source: Harmonizome dataset LINCS L1000 CMAP CRISPR Knockout Consensus Signatures
Set type: gene perturbation
Association: gene-gene associations by differential expression of gene A following perturbation of gene B
Measurement: gene expression by L1000 assay

Increased expression (248):
PROM1 KRT7 CRYAB DYNLL1 GNAS S100A8 S100A2 GPNMB TRIM29 CXCL14 LIMCH1 SMAD7 IPO13 MAGEA3 CSRP2 IL1RN BGN CSTA GPX2 GUCY1A1 CXCL8 AMIGO2 CTSD KRT14 DNMT3A
HTRA1 LYPD3 SNX11 GLS TIMP3 PSCA DEPTOR HOPX GOLGA8H TCN1 TACSTD2 PTK2B COX7A1 SGK1 PERP CA12 MGLL JMJD6 PPP1R3C ANXA10 S100P FABP5 RRAGD SPRR3 ACKR3
SFN KRT19 MN1 GPX3 MPC2 AKR1B1 GREM1 ADIRF KRT23 S100A9 LXN CEACAM6 KRT13 RPS27L SERPINB5 SPRR1B INHBA S100A11 TSPAN13 ENTPD3 STK26 BICC1 MET PSD3 ARMCX3
CEACAM5 TNFSF13 LAT2 TMEM47 CLDN10 UPK1B ELN LMO2 CLEC3B PLAGL1 SLPI GNG11 ELF1 KRT6A FEZ1 KLF2 ARHGEF12 PLAAT3 COX17 THBS2 MID1 WASF1 ZDHHC6 LOC283683 NOTCH1
ELF4 GCNT3 VAMP8 HPGDS MX1 AQP3 GPX7 SDC2 PIP HEATR1 SC5D HMOX1 FSCN1 PTGER4 UCP2 OGFRL1 COXFA4L2 LACTB2 IER5 PLK2 CD37 IGLL1 MAST4 MFAP5 HSD17B2
TUBA4A TSPO SLC39A8 RAB9A SAMSN1 GPRC5A RAMP1 SSH3 LAMP5 QKI ATP5MG RND3 BBX GPR137B SMC1A ENPP4 VCAM1 PHYH NNMT RNF128 AHR TDG SPINK2 TTC9 FGFR3
CALB1 ITGB4 APOC1 RHOD SIK1 COMT RNASE1 CHIC2 EIF4E2 PMP22 PCDH17 CYBA TNFRSF10B SPRR1A DUSP2 HMGCS1 MAF ZBED2 CYFIP2 TGFA TFPI2 ICAM2 COMP ACTN4 ATP5F1E
XYLT1 PPP1R14B SPINK1 SDC1 CASP2 LRRC32 MXRA5 VPS37B LYPLA1 SEL1L3 KRT17 SDC4 TSC22D2 ELK3 KIAA0040 CNOT7 PLTP FKBP1B HACD2 CCNA2 HPGD PDLIM5 PENK LYZ LTBP2
ADGRF5 SLC19A2 HAUS3 ABCC5 CTSW SPON2 EHD3 ARPC4 HMGN3 KRT6B PXDC1 HS3ST1 TRAPPC6A TUFT1 WASL JUP ARMCX1 GALNT1 AKAP8 KDELR3 RNF6 SNF8 FTH1 TPD52L1 ISYNA1
LRPAP1 AKR7A2 GCHFR RHOBTB1 LAD1 FNDC3B ALDH1L1 ACSL1 MYD88 FRZB ADAMTS1 ALOX5 JPT1 MUC5B PLXND1 CYB5A HGF SLIT1 DDAH1 NME5 EYA1 TM4SF4 XAF1

Decreased expression (250):
USP7 SIRT3 DNAJA3 GREB1 CD9 PAK1 STEAP1 SYNGR3 SLC16A1 KIF1B NELL2 TUBB2A POLG2 ENO2 TSPAN8 IL27RA CAMK2N1 COL1A2 GAB2 SLC22A4 NEFH SPON1 CLCA1 PTGER3 ACOT7
ACP3 CA2 WNT5A APOA1 RAD23B OLFM1 TM9SF3 APOC3 PGD PSAT1 ERAP2 GANAB NCAPD2 CAVIN2 AMDHD2 SYT1 KIF5C ANXA2 SERPINA3 COL4A5 BEX1 CIAO3 PRKCA LCP1 CD1D
PKP2 ALDH5A1 OGN RSL1D1 ANO10 NUDT21 MMP12 DDOST SI SELENOP ABHD6 L1CAM DPYSL3 GLO1 SORD APOA2 MEX3D TMC5 CLEC2B ANXA6 GART NVL GPC3 SVIL ME2
PTCH1 GNA13 PHB2 PRKAR2B H2AC25 DCTN4 SRR ATP1A1 TMEM135 KRT18 GASK1B ARG2 LOC730101 SRSF1 GALNT6 APOB CD8A LRRC17 MAPK1 CD1E AARS1 SLC25A12 NARS2 MMP3 CDH3
NPTXR ATP2B4 STMN2 UQCRC2 CNTNAP2 NQO2 IFITM1 XK BEX3 TGFBR2 CASP8 NUDT6 CAV1 IFI16 CDK14 CALCA SLC2A3 ECI2 SET SLC35E2B KIF20A FGF13 PER3 HOXB6 ODC1
TAL1 AHNAK PCCA MAP2K6 IARS1 COL4A2 ADGRE1 TRIM36 PTPN22 CWH43 PIP4K2B GDI2 TLR4 RCN2 PCLO CDC42EP4 UQCC1 SHTN1 H1-10 PAGE4 FABP1 ARG1 WARS1 CDCA3 PEX5
TARBP1 EXOC5 KLK3 TYRO3 LILRA4 ITGB3 RMI1 SLC17A6 CBS SLC4A1 SARS1 CANX C9orf40 GAB1 GPR37 SCARB2 TEAD4 PSMA1 RGS10 TFAP2C SLC26A3 XPO7 NDC1 RARRES1 DCBLD2
A2M MMP1 UBE2E3 TPX2 HACD1 FBXW2 SPARCL1 CRELD2 GABBR1 RMND1 NMT2 CETN2 CYBRD1 RTN1 CD1B RAB20 EPHB2 ADAM22 MYOF SOX11 TMEFF1 CD36 MRPS16 H2AC6 NFE2L3
ITGA6 FGR HLA-DOB ABCC4 HNRNPA3 GOLM1 CFB ACTG2 ZG16 PSRC1 NUCKS1 APEX1 BPHL ABCA3 GBP1 FZD5 CCK GLG1 NID1 CCKBR SULT1A1 PEG3 KLK2 POT1 SEZ6L2
FSD1 CPE ADPRM RERE CARHSP1 TFDP1 KIFAP3 DHCR7 ABI2 NECAB3 SLAMF7 OCRL GYPC DIRAS3 MNDA TWSG1 DIAPH2 MAVS PPBP RPRD1A NIBAN1 CTNNA1 ASH2L RBM5 POFUT1

Gene set: TNFRSF11A
tumor necrosis factor receptor superfamily, member 11a, NFKB activator. The protein encoded by this gene is a member of the TNF-receptor superfamily. This receptors can interact with various TRAF family proteins, through which this receptor induces the activation of NF-kappa B and MAPK8/JNK. This receptor and its ligand are important regulators of the interaction between T cells and dendritic cells. This receptor is also an essential mediator for osteoclast and lymph node development. Mutations at this locus have been associated with familial expansile osteolysis, autosomal recessive osteopetrosis, and Paget disease of bone. Alternatively spliced transcript variants have been described for this locus. [provided by RefSeq, Aug 2012] (NCBI Entrez Gene Database, 8792)
Link: https://ncbi.nlm.nih.gov/gene/8792
